Gene list: AW-16-2259_0.1uM
Species: Homo sapiens
Database: Harmonizome dataset NIBR DRUG-seq U2OS MoA Box Gene Expression Profiles
Description: Dose=0.1uM, 6-chloro-3-(3-(dimethylamino)propyl)-2-thioxo-2,3-dihydroquinazolin-4(1H)-one, NOX2 inhibitors targeting CYBB (Novartis, 16384282)
Link: https://pubchem.ncbi.nlm.nih.gov/compound/16384282
Set type: drug perturbation
Association: gene-drug perturbation associations by differential expression of gene following drug perturbation
Measurement: gene expression by RNA-seq

Increased expression (1):
- NDUFS4 (NADH:ubiquinone oxidoreductase subunit S4)
